BB-17-GC12_0.1uM
Homo sapiens, Harmonizome dataset NIBR DRUG-seq U2OS MoA Box Gene Expression Profiles

Dose=0.1uM, Tributyl-{4-[(R)-2-(N'',N''''-dicyclohexyl-guanidino)-3-naphthalen-2-yl-propionylamino]-benzyl}-phosphonium, BDKRB2 antagonist targeting BDKRB2 (Novartis, 6604943)

Link: https://pubchem.ncbi.nlm.nih.gov/compound/6604943
Set type: drug perturbation
Association: gene-drug perturbation associations by differential expression of gene following drug perturbation
Measurement: gene expression by RNA-seq

Increased expression (18):
- RNASEK (ribonuclease K)
- RPS16 (ribosomal protein S16)
- MYL2 (myosin light chain 2)
- NOP53 (NOP53 ribosome biogenesis factor)
- PPM1F (protein phosphatase, Mg2+/Mn2+ dependent 1F)
- PSMB3 (proteasome 20S subunit beta 3)
- IFI27L2 (interferon alpha inducible protein 27 like 2)
- TUBB (tubulin beta class I)
- LGALS1 (galectin 1)
- RPS7 (ribosomal protein S7)
- RETREG2 (reticulophagy regulator family member 2)
- FAU (FAU ubiquitin like and ribosomal protein S30 fusion)
- APRT (adenine phosphoribosyltransferase)
- CDKN3 (cyclin dependent kinase inhibitor 3)
- RPL11 (ribosomal protein L11)
- SMIM7 (small integral membrane protein 7)
- NT5DC2 (5'-nucleotidase domain containing 2)
- C12orf57 (chromosome 12 open reading frame 57)

Decreased expression (6):
DHRS2, CCDC167, CDK2, MCM3AP, PDCL3, PCBP1
